CPC003 HA1E 6H-dup 697-10.0
Homo sapiens, Enrichr library LINCS L1000 Chem Pert

Set type: genes differentially expressed after treatment with a drug or compound
Resource: https://clue.io/

Up-regulated or higher (135):
A4GALT, ACSF2, AFF1, AHCYL2, AKIRIN2-AS1, AKR1A1, ASAP2, ATP2B2, BCL6, BCL7C, BMAL1, CCNA2, CD24, CDH3, CDK10, CEP76, CH25H, CHMP4A, CHN1, CLCNKB, COPS7B, COPS8, COX7A2, COX7B, CPD,
CPOX, CXCL11, DCAF11, DCSTAMP, DPF2, DTNA, DTNB, ERG28, ESR1, FBXO9, FERMT2, FN1, GPATCH8, GPHN, GRIN1, HAVCR1, HTR2C, HTR3A, HUNK, HUS1, ICAM2, IDUA, IFT122, IFT81, IGF2R,
IGFALS, IGHM, IL12A, IL16, IL17RC, IL1RN, IL6ST, INTS9, INVS, IQCC, ITCH, JAK3, KCND3, KCNQ1, KDM4C, KERA, KIF22, KRT32, LHCGR, LILRA5, LSM14A, MAP2K2, MARS1, MEIS3P1, MPZL1,
MTMR7, NBR1, NCR1, NCR3, NFKBIA, NPAS2, NPM1, NPRL3, NR2E3, NR4A1, NR4A3, NRF1, NRXN3, NSUN6, NTRK2, OGT, OLFML2B, PATJ, POLR2I, PPIC, PPP1CA, PREPL, PRKCI, PRPF18, PRR14L,
PSG3, RAD50, RASGRP2, RNF34, SEC63, SIGLEC8, SOS2, SPICE1, ST8SIA2, ST8SIA3, SULT1E1, SYNRG, TADA3, TAF1A, TAF5, TALDO1, TANC2, TAOK2, TAPBPL, TBC1D1, TBC1D13, TCTN1, TG, TGM2, TJAP1,
TM4SF1, TMEM161A, TXNRD1, UBR7, ULK2, WASHC3, WSB1, ZBTB24, ZNF821, ZNF83

Down-regulated or lower (59):
CHST3, AMDHD2, ATXN7L1, PSMB1, USP7, DHX29, BABAM2, CALD1, EHMT1, ASGR2, CCL5, CCR3, ZSCAN12, EED, DYNC2LI1, ZYX, CASP2, CENPM, AGL, TM9SF3, GLP2R, ZZEF1, ABCA2, SLC25A16, ARF1,
KLHL21, BTC, CYP4B1, UBE2J1, LAMA3, CIB2, OPCML, ZSCAN16, CCL19, MIR9-1HG, ZPBP, COL2A1, CHD7, CHI3L1, HTRA2, APBB2, BGN, CALM3, CHIC2, CCL13, ADCY2, ARHGEF2, GATA3, NR1I2, ARHGAP25,
OPHN1, ASMT, CD47, CEACAM5, FAM163A, SOX11, GABRB3, ARHGAP35, MELK
